Gene set: CPC013 PC3 6H-nrb 04155-10.0
Species: Homo sapiens
Database: Enrichr library LINCS L1000 Chem Pert
Set type: genes differentially expressed after treatment with a drug or compound
Resource: https://clue.io/

Up-regulated or higher (16):
AAGAB ADRA1A ASB4 ATXN10 DICER1 ENDOU FTSJ1 GBE1 HSPH1 IFT81 IGHM MELK MMP1 PARD3 PTK2B SIGLEC8

Down-regulated or lower (14):
BCL7A KIF22 RRAGA RRP1B SEC63 AKR1C1 AMIGO2 RFC5 DHRS2 CRYZ CDC42BPA CTDP1 DLEC1 AP1M2
